# SBI-0640756_BT-474

Organism: Homo sapiens
Source: Harmonizome dataset Tahoe Therapeutics Tahoe 100M Perturbation Atlas
Set type: drug perturbation
Association: gene-drug perturbation associations by differential expression of gene following drug perturbation
Measurement: gene expression by RNA-seq

SBI-0640756 perturbation in BT-474 cell line (Tahoe Therapeutics)

Increased expression (100):
- HSP90AA1 (heat shock protein 90 alpha family class A member 1)
- TNFAIP3 (TNF alpha induced protein 3)
- FTH1 (ferritin heavy chain 1)
- HSP90AB1 (heat shock protein 90 alpha family class B member 1)
- RPS3 (ribosomal protein S3)
- PTMA (prothymosin alpha)
- SERPINA3 (serpin family A member 3)
- RPL23 (ribosomal protein L23)
- SET (SET nuclear proto-oncogene)
- RPL35A (ribosomal protein L35a)
- MT2A (metallothionein 2A)
- ELF3 (E74 like ETS transcription factor 3)
- NDRG1 (N-myc downstream regulated 1)
- MUC6 (mucin 6, oligomeric mucus/gel-forming (gene/pseudogene))
- RPS6KA3 (ribosomal protein S6 kinase A3)
- FTL (ferritin light chain)
- RPS12 (ribosomal protein S12)
- RPL12 (ribosomal protein L12)
- SRRM2 (serine/arginine repetitive matrix 2)
- PKM (pyruvate kinase M1/2)
- KMT2E (lysine methyltransferase 2E (inactive))
- ENO1 (enolase 1)
- CALM1 (calmodulin 1)
- LOC102724023 (glutamine amidotransferase class 1 domain containing 3B)
- NFKBIA (NFKB inhibitor alpha)
- B2M (beta-2-microglobulin)
- KTN1 (kinectin 1)
- ABTB2 (ankyrin repeat and BTB domain containing 2)
- GRB10 (growth factor receptor bound protein 10)
- RPS6 (ribosomal protein S6)
- BHLHE40 (basic helix-loop-helix family member e40)
- PRRC2C (proline rich coiled-coil 2C)
- HSP90B1 (heat shock protein 90 beta family member 1)
- RBM25 (RNA binding motif protein 25)
- GARS1 (glycyl-tRNA synthetase 1)
- CXCL3 (C-X-C motif chemokine ligand 3)
- IGFBP5 (insulin like growth factor binding protein 5)
- YWHAB (tyrosine 3-monooxygenase/tryptophan 5-monooxygenase activation protein beta)
- RPS8 (ribosomal protein S8)
- CXCL8 (C-X-C motif chemokine ligand 8)
- EIF1 (eukaryotic translation initiation factor 1)
- AKAP12 (A-kinase anchoring protein 12)
- PPP1R15A (protein phosphatase 1 regulatory subunit 15A)
- RPL26 (ribosomal protein L26)
- FLNB (filamin B)
- UBA6 (ubiquitin like modifier activating enzyme 6)
- RPS2 (ribosomal protein S2)
- USP53 (ubiquitin specific peptidase 53)
- EGR1 (early growth response 1)
- NAMPT (nicotinamide phosphoribosyltransferase)
- AREG (amphiregulin)
- PHLDB2 (pleckstrin homology like domain family B member 2)
- RPL13A (ribosomal protein L13a)
- RPL37A (ribosomal protein L37a)
- RABGEF1 (RAB guanine nucleotide exchange factor 1)
- MAP1B (microtubule associated protein 1B)
- FAM13A (family with sequence similarity 13 member A)
- UGCG (UDP-glucose ceramide glucosyltransferase)
- RPL5 (ribosomal protein L5)
- CREB5 (cAMP responsive element binding protein 5)
- RBM39 (RNA binding motif protein 39)
- BRD2 (bromodomain containing 2)
- DHX40 (DEAH-box helicase 40)
- APLP2 (amyloid beta precursor like protein 2)
- PTPN12 (protein tyrosine phosphatase non-receptor type 12)
- KDM5B (lysine demethylase 5B)
- TTC3 (tetratricopeptide repeat domain 3)
- DTNA (dystrobrevin alpha)
- S100A14 (S100 calcium binding protein A14)
- TSC22D2 (TSC22 domain family member 2)
- BRD4 (bromodomain containing 4)
- OGA (O-GlcNAcase)
- PPP2R2A (protein phosphatase 2 regulatory subunit Balpha)
- COX6C (cytochrome c oxidase subunit 6C)
- EEF2 (eukaryotic translation elongation factor 2)
- AKAP9 (A-kinase anchoring protein 9)
- ACBD3 (acyl-CoA binding domain containing 3)
- EXT1 (exostosin glycosyltransferase 1)
- WSB1 (WD repeat and SOCS box containing 1)
- MTDH (metadherin)
- RPS27A (ribosomal protein S27a)
- KLF10 (KLF transcription factor 10)
- GOLGA4 (golgin A4)
- MIDEAS (mitotic deacetylase associated SANT domain protein)
- RPL36 (ribosomal protein L36)
- RPL18 (ribosomal protein L18)
- RSRC2 (arginine and serine rich coiled-coil 2)
- DDIT4 (DNA damage inducible transcript 4)
- HLA-B (major histocompatibility complex, class I, B)
- UQCRB (ubiquinol-cytochrome c reductase binding protein)
- HSPD1 (heat shock protein family D (Hsp60) member 1)
- CEMIP (cell migration inducing hyaluronidase 1)
- P4HB (prolyl 4-hydroxylase subunit beta)
- VIM (vimentin)
- HNRNPH1 (heterogeneous nuclear ribonucleoprotein H1)
- BIRC3 (baculoviral IAP repeat containing 3)
- MYO6 (myosin VI)
- RPL4 (ribosomal protein L4)
- IFI6 (interferon alpha inducible protein 6)
- PPME1 (protein phosphatase methylesterase 1)

Decreased expression (100):
CATSPERB, ZMYND8, ACACA, LPP, TRPS1, CEP250, ITCH, CDK12, CLTC, PTPRK, VMP1, AGAP1, PATJ, HNRNPA2B1, ACSS2, DENND1A, PBX1, GAPDH, VCP, SHANK2, THSD4, DNAH14, GMDS, TBL1XR1, RARRES1,
PPP6R3, SAMD12, SMYD3, TRIO, RPS6KB1, NEDD4L, RIMS2, EXOC4, IL1RAPL2, LARGE1, AHNAK, INPP4B, NCOA3, FARP1, EFNA5, UQCC1, SCD, PARP14, CCSER1, KRT8, SBF2, RAD51B, CCND1, INTS6, MSI2,
STAT1, PRELID2, HMGCS1, FBXL20, RAB22A, SHROOM3, ANKRD36C, PLSCR1, ATXN1, LIMCH1, EGLN3, PARD3, PRKCA, ZBTB20, SPTAN1, SYNE2, EHMT1, TNS3, CANX, ANK3, ARHGAP32, MLLT6, RERE, USO1, CBFA2T2,
HSD17B12, LGALS12, VCL, ARFGEF2, RBM47, TBL1X, IGF1R, DDX5, AEBP2, IQGAP1, CADPS2, ACTG1, CUX1, DHRSX, NAALADL2, LASP1, FNDC3A, IMMP2L, SLC24A3, EGFR, TAOK1, RABGAP1, ZHX2, ARHGEF38, ZC3H11A
